# CPC019 VCAP 24H-BRD-K33045404-10.0

Organism: Homo sapiens
Source: Enrichr library LINCS L1000 Chem Pert
Set type: genes differentially expressed after treatment with a drug or compound
Resource: https://clue.io/

Up-regulated or higher (103):
KCNMA1, FOSL2, CALM1, SPAG7, PPP2R5D, BTD, MELK, OXCT1, FAM131B, CFH, DECR2, IQGAP1, CD8B, ARTN, CDO1, HLA-DRA, CALHM2, ASB4, RETREG2, H2BC8, LHCGR, CYLD, ACTB, MAPKAPK5, C2,
ASCC3, CD55, ETAA1, FUBP1, SNHG20, APMAP, IPO9, CDC14B, CCNA2, MTCL1, ADCYAP1, CREB1, PLS1, ASIC2, GAPDH, ALMS1, CUL5, PKP3, ADCY9, EMC8, HESX1, ESYT1, FAM120A, ENPP1, PRB1,
GTF2F1, CDKN2D, ABHD11, CREBBP, CTAG2, ITCH, APIP, CUL4A, CRYGA, BCKDHB, SUB1, GSTZ1, COX7A2, NRTN, ZNF329, TMEM230, TMCO1, MEST, GPER1, UBE2J1, AKT1, AGPAT4, AURKA, CASP6, HES1,
KAT8, CCDC144A, EIF1AX, CPNE6, TMEM97, COX7B, WWC2, BAX, ADAR, COX5A, AP3S2, APOE, OTUB1, CCKAR, SYNGR3, CRYGC, ZWILCH, CACNA1I, ASPN, AHCYL2, PPIL2, SLC25A13, POGLUT2, APBB2, ARPC2,
CRBN, CAPN1, PPP1R14B

Down-regulated or lower (37):
BMP1, RFX5, HINT1, EED, KLHL27, DNAJC9, CSNK1G1, TLE1, ITGB4, SMNDC1, DCTN1, FLI1, KIF18B, CAPN2, CCP110, CLCA1, CR2, IFFO1, DDX6, FKBP4, SHB, CTTN, EID1, PPAN, HLA-DRA,
GDI2, ARID4A, ADD1, FEZ2, LDAH, AGFG1, ADAMTS6, CHRNA4, FER1L4, P3H2, CLIC3, GRAMD4
